Set: CPC019 A375 6H-BRD-K88008216-10.0
Species: Homo sapiens
Database: Enrichr library LINCS L1000 Chem Pert
Set type: genes differentially expressed after treatment with a drug or compound
Resource: https://clue.io/

Up-regulated or higher (56):
CSK, MNAT1, ABHD6, NCR3, SPPL2B, SNAPC3, POLR2J, MELK, PTK2B, OSBPL7, SRC, PLXDC1, NR0B1, ADAM28, PLP1, SLC22A5, SLC29A1, SLC30A10, PLXNB1, SQLE, ARHGAP33, BABAM2, NR0B2, KHDRBS3, POLR3F,
SPINK2, DICER1, EIF1AX, NIPSNAP1, KDM4A, MTMR7, PRY, SLC38A7, PLXNA1, SLC27A3, KAT7, ITGA5, PRX, ASRGL1, SOD2, SLC38A6, HSPH1, PODXL, C5, MDN1, IGFALS, SLC17A2, PLS3, INO80B, HBB,
ASAH1, CLCNKB, PLSCR2, MAP2K2, PLIN3, SRGN

Down-regulated or lower (18):
FAM120A, MPP3, IL1R1, ASF1A, ACO2, IKBKB, ADCK2, HSPG2, TRAPPC3, IKBKE, MCTP1, FPGS, UGDH, HLA-DMA, ASAP3, LINC01565, HCG4B, ANAPC5
